Organism: Homo sapiens
Source: Harmonizome dataset LINCS L1000 CMAP CRISPR Knockout Consensus Signatures
Set type: gene perturbation
Association: gene-gene associations by differential expression of gene A following perturbation of gene B
Measurement: gene expression by L1000 assay

Increased expression (250):
LTF, SPRED2, MMP7, SFRP1, TFF1, SPOCK1, MAGED1, PLCB1, HS2ST1, AKAP8, CXCL5, ETFB, TSPYL5, SRPX, CYP1B1, GABRP, S100P, LTBP2, TIMM17B, PROM1, SOBP, TCN1, EGR1, AKAP12, PENK,
SNAP25, APLP2, TMX4, KRT14, CHI3L2, IGFBP6, TBC1D4, CRYBG1, RAD23B, COPS7A, VGLL4, SSBP2, MAOB, SCG5, PCP4, ACADVL, NKX3-1, FHL1, DLK1, TM9SF3, SIDT2, RARRES1, SORBS2, HMGCS1, GOLGA8A,
GALNT7, CHST2, MGP, SNCA, SYNM, MYBPC1, TRAPPC3, GNPTAB, ABCC3, MBOAT7, BCR, WDR13, RTN1, PRKCA, RNF167, LIPG, MAP3K5, TCIM, KRT15, ITK, TBX3, FHIT, CSGALNACT1, MARCKSL1, ELAPOR1,
ARHGAP6, CNN1, PDE8B, PRAME, HMG20B, LRP4, F5, PDE10A, LCK, GSTK1, CROCCP2, TLE4, TNIK, MSMB, KCNJ16, PIK3R1, TGOLN2, TARP, UPF3A, ELF5, POMZP3, KRT7, JUNB, CACNA1D, NRCAM,
DES, WDR7, INPP4B, HIRA, PLSCR3, HSPA1A, ADRB2, PTPRM, NOVA1, PACSIN2, ZFP36L2, CX3CL1, GPRASP1, PAPSS2, KLK2, ERBB2, CDIPT, IRS2, NPY, MEIS2, SMARCA4, OGN, PSMD3, TNFSF13, CHD8,
RPS4Y1, SLC5A6, TOB2, ATP8A1, ITGA5, CCL5, SPATA20, SYT1, TBL1X, SLC35A2, RBPMS, TIMP1, G6PD, TFPI2, ICAM2, PBXIP1, NFIB, CCN3, LTBR, MYO5C, CDK19, FKBP10, CXCL1, OSBPL10, CHRDL1,
GPD1L, SERPINB5, KANK1, TRAF5, RETREG3, NME3, ARGLU1, PRUNE2, MAGEB2, SYNE1, ERMP1, SEC16A, GSTT1, SLC12A2, TMEM134, ADAMTS1, MLF2, MYB, CYTH1, DHRS2, AGR2, CX3CR1, ZBTB16, RABEP2, QPCT,
GLB1, MED22, NDUFS8, DCLK1, DKK1, PFKM, KLK3, CYRIA, APOD, OGFOD3, TIMP4, CD81, ISG20, CHGB, BSCL2, ARHGEF3, VAMP1, BAZ2B, ADA, PRKCZ, CDR2, EFR3A, LY75, SVIL, PCSK1N,
UBE2S, MYH11, LPGAT1, SFI1, PNISR, PSPC1, IRS1, COQ8A, PYGB, CSTA, CHMP4A, ZNF91, ACSL1, TRIM14, GAREM1, CCDC47, DIXDC1, PCDH9, ACTG2, FUCA1, SMARCD2, ZNF83, LETMD1, SRSF11, AKAP8L,
ACP2, ADAM22, LAMB1, TBC1D5, C1R, KLHDC10, NCAM1, HOXA10, TAF15, PSME4, PRPF19, RALGDS, TACC2, TIE1, ATP2A3, AZGP1, NR2F1, LPP, ENTPD4, PTPRA, LEPR, PRKCB, KCNAB1, SMURF2, PYROXD1

Decreased expression (250):
HERPUD1, MNAT1, CXCL14, CA2, DNAJB9, RGCC, ADIRF, CLEC2B, CNIH4, DEFB1, THBS1, F2RL1, BTG3, PCK1, RPA3, ATF3, TRAM1, S100A2, TFRC, PSMD10, LAPTM4B, MDFIC, SLC38A2, FST, RIDA,
COX7B, CYB5A, MBL2, EVI2A, COL3A1, CNPY3, IFIT1, ELL2, TXN, SPON1, ARG1, CALML3, EGLN3, DDX21, LRRC15, TIMP3, SCGB2A1, CHAC1, MARCKS, CEL, INHBB, ATP5F1C, PLS3, SLIRP, CD48,
FABP5, COX7A2, SKP1, GGH, NDUFB6, LITAF, ACAT2, HSBP1, KRT23, RBX1, PKP2, CLDND1, PECR, GLO1, TNFSF10, ELOC, PSMA6, CST6, ZNF395, ITM2C, PSMA7, HILPDA, CCL2, TMEM126B, EIF5,
MMP11, EXOC5, IFI27, RNASE1, PEX2, CLC, PSMA3, PCSK6, GJA1, RSAD2, CXADR, H1-2, IFITM1, ATP6V1C1, GUSBP3, RARRES2, CSRP2, LRRC17, MRPL39, COMMD10, PDCD10, JCHAIN, MS4A12, CNN3, DDIT3,
SST, MIR22HG, THBS2, RSL24D1, TXNDC9, SNRPG, ADH5, LYPLA1, CLCA4, CTSV, TIMM8B, MMP10, LYPD1, SLC6A3, HIGD1A, NUDT21, TMEM14B, S100A7, MECOM, TSPAN3, DUSP11, MAT2B, RGL1, CGRRF1, IVNS1ABP,
ENPP1, DFFA, GMFB, POLE2, ADK, CTSK, CDA, ECHDC3, PRDX2, IFIT3, MRPL19, CITED2, EMP2, THBD, PAICS, DNASE1L3, HINT1, PRIM2, RALB, KLK7, NDUFB1, SLAMF7, CYP2J2, OLFML2A, HAL,
GREM1, ENY2, NVL, ZG16, C11orf58, SOWAHC, CHI3L1, ASNSD1, SPATS2L, MAP2K6, ASPN, GPR37, GATM, SIX1, CHMP5, CAV2, MYO1B, SNAI2, MRPL13, TPBG, GUCA2A, CD9, HSPA6, ALG5, CNBP,
CRYZ, SRSF1, APIP, ANKRD46, ANXA1, PSAT1, CHN1, PGAM1, TNNT1, NDUFB3, TTC1, SEL1L, YIPF5, ACKR3, MGST3, COL5A1, SYNE3, RCN2, BBOX1, HPRT1, CRK, GAS6, TDP2, TMED10, RAB38,
CDH11, LEPROT, CTSS, PSMA1, KRT1, HSP90AA1, CDSN, RPL39L, OPHN1, CA4, H2AZ2, PER3, NPM1, TCEA1, UQCRQ, RDX, MRPL18, PPA1, TMEM70, CASP1, LRRFIP1, STC2, NRAS, CFAP20, COPS5,
MRPS28, COMP, ESR1, FDX1, RCAN1, CETN3, POLR2K, SLC38A1, RPS27L, CAV1, BEST2, ATP5PB, CORO1C, REEP5, PDLIM1, FAM162A, SPRR1A, ANXA3, VPS26C, CAPG, TWIST1, CYB5R4, PTPRC, HP1BP3, GART

Gene list: ALAD
aminolevulinate dehydratase. The ALAD enzyme is composed of 8 identical subunits and catalyzes the condensation of 2 molecules of delta-aminolevulinate to form porphobilinogen (a precursor of heme, cytochromes and other hemoproteins). ALAD catalyzes the second step in the porphyrin and heme biosynthetic pathway; zinc is essential for enzymatic activity. ALAD enzymatic activity is inhibited by lead and a defect in the ALAD structural gene can cause increased sensitivity to lead poisoning and acute hepatic porphyria. [provided by RefSeq, Jul 2008] (NCBI Entrez Gene Database, 210)
Link: https://ncbi.nlm.nih.gov/gene/210
